Organism: Homo sapiens
Source: KEA3, L1000FWD kinase drug targets library
Content: genes that change under drugs that target the kinase (L1000)

Genes (452):
SCD TSPAN31 AP2M1 HSPA2 CHERP SERPINA1 NEAT1 JUN STATH CDC25A PTGER3 ETS1 H3-3B ABHD6 COL4A1 ZBED2 CFD MSX1 CASP7 ABCB1 SLC5A6 GALNT14 HNRNPA2B1 RPS6KA1 TWF1
SEMA3C UROD ASS1 ACTB HMGN3 SLC1A3 COG5 CPE LARP1 MNAT1 EMX2 RCN1 S100A9 CCNA1 SEMA5A UBE2E3 SLC2A3 IL6 ZNF264 TYRP1 PSD3 EPAS1 CD24 ADA2 ADAM12
CDK19 IGHM IER3 TMX4 PDE8A MYH9 TFEC HPGDS GPRC5A FAM13B DMAC2L TCEA1 HLA-DQB1 NPTX2 SCAF11 KDM4B MYC HSPA6 ADGRG6 CH25H CAV2 HDDC2 SLC6A8 AQP3 GPX2
DKK3 SLC12A2 NKX3-1 GADD45A CTSB ZFP36L2 S100P SPON1 DIAPH2 MXRA7 LDHB DLST CRYL1 ABHD10 LSM1 TUBB2A CBR3 AZGP1 HSPA8 C1QB EGR2 ARHGEF12 HS3ST1 NFKBIA CD58
FLRT3 WNT5A RAB15 CD69 DCN EDN1 LEF1 NPL KLF2 SKP2 ICA1 NT5DC2 SGCE EGR3 SLC2A5 CCN3 KBTBD11 JCHAIN TOMM70 PDE4DIP OXTR FGG FAR2 RAMP3 AP1S1
WWP1 EED TIMM17A JPT1 CD200 PLS3 TPSAB1 SOBP IGFBP1 CALD1 NID1 AR SAMD4A STC1 PEG10 SKAP2 HAL DIO2 NEDD9 FAM3C APOLD1 SNX27 CD177 CADM1 ZIC1
GAL SLIT2 PITPNC1 LRRN3 BAMBI SMARCC1 FEN1 UTP14C PLCB4 ASAP2 SERPINE1 AP5M1 PROM1 SCUBE2 LAPTM4B THBS4 NDUFA13 PPIG GADD45B SLC39A6 PFKFB3 PLN DPM3 MAK16 MCOLN1
ALDH3A2 GPM6B CPOX ACTG2 ECM1 IGL PRPS2 AKAP8L ATXN7L3B MSLN SYNM FBLN2 ZNF266 RNF167 ZNF451 ARL6IP5 SOD2 EIF5A MLPH TBX3 SRP72 STK26 SUPT3H WDR3 S100A12
CXCL8 RAB11FIP1 KLF4 MUC5AC GSTP1 PPM1H CEACAM7 KRT15 TCF4 IL4R ESR1 CA8 PCMT1 CD14 ELANE FGF13 HSP90AB1 EPS8 TPM1 GGH TNFSF10 RPA3 PIGP AMIGO2 GLUL
RPS11 HBD SUV39H1 KDM3A SCNN1A SPOCK1 MME HIGD1A FNTA PDE4C DHRS2 H2BC12 EFR3A CX3CL1 NR4A1 CCND2 ZNF146 KRT18 BID EPB41L4B PLK2 OAT TRMT112 PTN HMG20B
KLF5 SOX11 OTULINL CNN3 CD48 MAFF ESRP1 CIAO3 SPINK1 TOX3 PLAU DMD TACSTD2 MBNL1 INTS3 PRKD1 SOX4 PELI1 CAVIN3 TUBA4A LUC7L3 BMI1 KLK10 MRPL9 KRT23
TSPAN8 BCL11A PPP1R1A PRR4 CALML5 EFEMP1 CXCL3 CD99 CHI3L1 ACTC1 INTS5 KLF6 STK10 ARID4B SFN CHRNA9 MARCHF6 LTA4H FBLN1 NQO1 CCP110 AIMP2 IL6ST CA1 PREPL
ANXA7 CACNA2D3 MED21 FILIP1L MFAP5 CD163 MX1 EMP2 NUMA1 MEOX1 MLF2 COL13A1 SLC43A3 SLC1A1 SDC4 PPARD PGK1 CCR1 SPINK2 DPF2 DKK1 SLC25A1 TUFT1 ZEB1 COL14A1
INHBB DNAJB4 PDIA5 TPD52L1 IKBKB PTBP2 ZNF22 MAN1A1 RGS2 PCSK1 COL15A1 PHLDA1 MYH11 RHOB DSP KANK1 EPCAM ATP2A3 RPL37A LTBP3 CYBRD1 CRIP1 PLPP1 BASP1 MYBL1
SORBS1 PBX3 BET1 DEFB1 GDF15 SERPINB5 FEM1B SEMA3G UGT2B17 H2AZ2 ANKRD46 TMEM158 ABCF3 TM9SF3 IL1RN COL11A1 BCHE CCN2 CHRDL1 PHLPP1 FEZ1 LMCD1 SNAI2 KLF9 YBX3
NIBAN1 MCAM SELE GSN IFT57 CCL19 PLA2G7 NYNRIN F13A1 GRWD1 BCLAF1 PLPP2 ADM AHR GAREM1 COPS2 GOLPH3L FUCA1 NEBL LRRFIP1 LONP1 CEBPZ MOK PSCA CTDSPL2
EGF SF1 H2AC25 MSRA LPL CLCA4 TFPI SLC25A14 P2RY14 ENC1 SERINC5 HSPA1A KRT8 ALDH1A1 CSRP1 F3 QKI SELENBP1 C7 APOC1 PPP2R5E SYCP2 GBA3 DNMT3A CD40
VDAC1 TIMM9 ELF5 KDM5A ETHE1 COPA KCNH2 NMU CLU BSPRY COG2 PLAAT4 WFDC1 NR4A2 CKLF EPHA3 S100A8 DNAJB2 GLS HLA-DQA1 VCL EGLN3 TFPI2 AP2B1 PI3
PSMA1 CYCS

Set: PRKCA CPC003 HA1E 6H:BRD-K72462751-001-01-9:10
